Macitentan_NCI-H23
Homo sapiens, Harmonizome dataset Tahoe Therapeutics Tahoe 100M Perturbation Atlas

Macitentan perturbation in NCI-H23 cell line (Tahoe Therapeutics)

Set type: drug perturbation
Association: gene-drug perturbation associations by differential expression of gene following drug perturbation
Measurement: gene expression by RNA-seq

Increased expression (100):
- RAD51B (RAD51 paralog B)
- SFPQ (splicing factor proline and glutamine rich)
- GRAMD1B (GRAM domain containing 1B)
- EEF1A1 (eukaryotic translation elongation factor 1 alpha 1)
- ANKRD36 (ankyrin repeat domain 36)
- THSD4 (thrombospondin type 1 domain containing 4)
- DOCK5 (dedicator of cytokinesis 5)
- ATXN1 (ataxin 1)
- MSN (moesin)
- WWOX (WW domain containing oxidoreductase)
- TPM3 (tropomyosin 3)
- PRELID2 (PRELI domain containing 2)
- CCNL1 (cyclin L1)
- PNN (pinin, desmosome associated protein)
- PDE10A (phosphodiesterase 10A)
- EXOC4 (exocyst complex component 4)
- EIF4B (eukaryotic translation initiation factor 4B)
- RPL3 (ribosomal protein L3)
- STAT1 (signal transducer and activator of transcription 1)
- PTPRN2 (protein tyrosine phosphatase receptor type N2)
- IMMP2L (inner mitochondrial membrane peptidase subunit 2)
- TANC2 (tetratricopeptide repeat, ankyrin repeat and coiled-coil containing 2)
- UAP1 (UDP-N-acetylglucosamine pyrophosphorylase 1)
- MYH9 (myosin heavy chain 9)
- KCNMA1 (potassium calcium-activated channel subfamily M alpha 1)
- HIVEP2 (HIVEP zinc finger 2)
- ANO6 (anoctamin 6)
- RNF145 (ring finger protein 145)
- GBE1 (1,4-alpha-glucan branching enzyme 1)
- ATRX (ATRX chromatin remodeler)
- HUWE1 (HECT, UBA and WWE domain containing E3 ubiquitin protein ligase 1)
- CRIM1 (cysteine rich transmembrane BMP regulator 1)
- NHS (NHS actin remodeling regulator)
- MEF2D (myocyte enhancer factor 2D)
- ATP11A (ATPase phospholipid transporting 11A)
- HNRNPM (heterogeneous nuclear ribonucleoprotein M)
- FNIP1 (folliculin interacting protein 1)
- TRIO (trio Rho guanine nucleotide exchange factor)
- BABAM2 (BRISC and BRCA1 A complex member 2)
- CAMTA1 (calmodulin binding transcription activator 1)
- ITPR2 (inositol 1,4,5-trisphosphate receptor type 2)
- SLC4A7 (solute carrier family 4 member 7)
- PRPF8 (pre-mRNA processing factor 8)
- SHB (SH2 domain containing adaptor protein B)
- PRIM2 (DNA primase subunit 2)
- RLIM (ring finger protein, LIM domain interacting)
- MAPK1IP1L (mitogen-activated protein kinase 1 interacting protein 1 like)
- NOTCH2 (notch receptor 2)
- ANKRD36C (ankyrin repeat domain 36C)
- ZNF462 (zinc finger protein 462)
- IQGAP3 (IQ motif containing GTPase activating protein 3)
- NUP58 (nucleoporin 58)
- KPNA4 (karyopherin subunit alpha 4)
- ERRFI1 (ERBB receptor feedback inhibitor 1)
- ECPAS (Ecm29 proteasome adaptor and scaffold)
- KMT2D (lysine methyltransferase 2D)
- SP3 (Sp3 transcription factor)
- SAMD4A (sterile alpha motif domain containing 4A)
- MDGA2 (MAM domain containing glycosylphosphatidylinositol anchor 2)
- MCL1 (MCL1 apoptosis regulator, BCL2 family member)
- SHC1 (SHC adaptor protein 1)
- SYNCRIP (synaptotagmin binding cytoplasmic RNA interacting protein)
- HNRNPH3 (heterogeneous nuclear ribonucleoprotein H3)
- HNRNPA3 (heterogeneous nuclear ribonucleoprotein A3)
- PPFIBP1 (PPFIB scaffold protein 1)
- WDR70 (WD repeat domain 70)
- CENPF (centromere protein F)
- SRSF5 (serine and arginine rich splicing factor 5)
- SMYD3 (SET and MYND domain containing 3)
- OGT (O-linked N-acetylglucosamine (GlcNAc) transferase)
- MACF1 (microtubule actin crosslinking factor 1)
- PFKP (phosphofructokinase, platelet)
- POLR2B (RNA polymerase II subunit B)
- ARF3 (ARF GTPase 3)
- PTEN (phosphatase and tensin homolog)
- LUC7L2 (LUC7 like 2, pre-mRNA splicing factor)
- HCFC1 (host cell factor C1)
- EIF4G2 (eukaryotic translation initiation factor 4 gamma 2)
- BIRC2 (baculoviral IAP repeat containing 2)
- SREK1 (splicing regulatory glutamic acid and lysine rich protein 1)
- NUMA1 (nuclear mitotic apparatus protein 1)
- CBX5 (chromobox 5)
- NUP153 (nucleoporin 153)
- PBX3 (PBX homeobox 3)
- HDAC4 (histone deacetylase 4)
- CEP250 (centrosomal protein 250)
- HYOU1 (hypoxia up-regulated 1)
- MDM2 (MDM2 proto-oncogene)
- EGFR (epidermal growth factor receptor)
- KCMF1 (potassium channel modulatory factor 1)
- NCAPG2 (non-SMC condensin II complex subunit G2)
- ANKRD36B (ankyrin repeat domain 36B)
- AGAP1 (ArfGAP with GTPase domain, ankyrin repeat and PH domain 1)
- MAPK8 (mitogen-activated protein kinase 8)
- DNAJC5 (DnaJ heat shock protein family (Hsp40) member C5)
- MARCHF7 (membrane associated ring-CH-type finger 7)
- CDYL (chromodomain Y like)
- DST (dystonin)
- TBK1 (TANK binding kinase 1)
- RPS18 (ribosomal protein S18)

Decreased expression (100):
GAPDH, TMSB10, HSPA5, PTMA, TFPI2, VIM, ACTG1, TPI1, RPS21, RPL37, RPLP1, RPL12, RPL35A, RPS3, YBX3, RPS8, RPL26, RPL23, RPLP0, TPT1, RPL37A, RPS27, HSP90B1, FTL, RPS19,
RPS29, MYL12B, PABPC1, CAVIN1, RPL34, GNAS, RPS15, RPL32, RPL31, RPL38, RPL19, RPL8, EIF4A1, RPL36, EIF1, EGR1, YWHAB, ARPC2, RACK1, RPL11, RPS24, NAP1L1, NIPBL, RPLP2, TAX1BP1,
UBC, CSDE1, KDM3A, S100A10, YWHAZ, RPS27A, RPS25, SRP72, RPS6, LOC112694756, MORF4L2, CCT4, DNAJA1, RPL28, RPS10, AHNAK, CAP1, RPL36A, MT2A, RPL5, MYL12A, RPL35, TPM4, S100A11, RPS4X,
LRRC23, RPS16, WSB1, RPS12, RPL7A, FBXO11, VDAC1, KPNB1, RPS14, ARL6IP1, RPL18, SCD, PFN1, S100A6, CANX, RPL13A, HSP90AA1, PGK1, GNB1, HLA-B, RPS13, GSTP1, SEPTIN7, RAB7A, ASH1L
